Frequent Derepression Iroquois Irx3 GSE97450 1
Mus musculus, Enrichr library RNAseq Automatic GEO Signatures Mouse

Study: GSE97450
Set type: genes differentially expressed between conditions of a GEO RNA-seq study

Up-regulated or higher (250):
Arf2, Hlcs, Golm1, Ctsb, Cd300lg, Sulf2, Dnajc10, Vav3, Tmprss3, Kcng1, Cd34, Cirbp, Rab7b, Tmem26, Krt7, P2rx1, Kifc3, Coro7, Pcyt1b, Gramd1b, Haus5, C1ra, Tlr13, 5031439G07Rik, Bex6,
Smox, Ugt1a6a, Abca6, Clec7a, Pid1, Prkab2, Fcer1g, Sh2d1b2, Pkmyt1, Zbtb16, Hnrnpdl, Myo1g, Gm15539, Macir, Igf2bp3, St6gal1, Sik1, Limd2, Mboat1, Dhrs1, Bmx, Heca, Hp1bp3, Tbc1d16, Rasal3,
Lpar6, Nr0b2, Eri3, Mc2r, Kmo, Ms4a6b, H2-DMa, Cd68, Susd3, Irf5, Frmd4b, Ppcdc, Tent2, Csnk1e, Krt80, Tlr9, Slc27a1, Wipf1, Nrm, Lifr, Vdr, Camk1d, Nsmaf, Hdgfl3, Cox4i2,
Gpr183, Iffo1, Pbx2, Ctss, Lyset, Ccr2, Drc7, Deptor, Hyi, L1cam, Stat5b, Ssh2, Ints6l, Adam19, Pira13, Icosl, Ms4a4b, Cacna1f, Gem, AI464131, Prkcd, Pip4k2b, Slc9a7, Carmil2, Aagab,
Slc44a2, Pag1, BC035044, Flt3, H2-Ob, S100a10, Serpini1, 2900026A02Rik, Nostrin, Socs6, Slc8a1, Plekho1, Anxa6, Nusap1, Ms4a6c, Tmem171, Haao, Ly6e, Ccdc180, Sv2a, Padi2, Pkd1l3, Adgra2, Lpxn, Arhgap30,
Cd44, Itgb7, Gtpbp2, Ahnak, Tns4, Pisd, Bcl2, Rnase6, Tmem181a, Tnks, Mst1r, Cercam, Miga1, Parp1, Parvb, Gm10693, Mpdu1, Ikbkb, Atp13a2, Pdzd4, Leng8, Sfxn3, Dpep2, Add3, Cds1,
Cul7, Pgam2, Rap1gap2, Chn2, Arglu1, Gng2, Axin1, Cd244a, Aldh16a1, Pan2, Inpp4a, Ptpro, Fn1, Mbtd1, Pbx4, Rubcnl, Abca9, Apoc2, Tmcc2, Mlkl, Znrf1, Meis1, Timd2, Rap2a, Gpatch2l,
Fam76b, Metap1d, Gm20605, Rbm47, Gpr174, Elac1, Nlgn2, Ubp1, Akna, Vav2, Ctnnbip1, Folr1, Ighm, Nlrp3, Rtn4rl1, Cisd1, Cyp4f18, Rrad, Slc12a4, Gm8369, Btla, Tmem150b, Mfsd6l, Pirb, Fcgrt,
Phf7, Bloc1s2, Map4k4, Ubxn7, Dtx3, Tbc1d10c, Dpp4, Hsh2d, Slc12a9, Acox3, Spred3, Clec4a1, Itpripl1, Dstyk, Brsk1, Rnf150, Itpr3, Slc25a38, Kif17, Unc119b, Klf2, Ckb, Slc26a11, I830077J02Rik, Aoah,
Tab2, Slc14a1, Stxbp6, Usp25, Macroh2a1, Slc12a6, Phaf1, Il31ra, Zfp512b, Klk1b27, Zbed3, Gria3, Atp8b2, Gm336, Ankrd13b, Plcl2, Adora3, Mef2d, Unc93b1, Snx30, Hba-a2, Arhgap4, Sgms1, Angptl2, Ccnd1

Down-regulated or lower (250):
2310030G06Rik, 4930578G10Rik, Abcd3, Abhd5, Acta2, Adarb2, Afap1, Afdn, Aff2, Alas1, Aldh18a1, Ammecr1, Aox1, Aplp2, Arhgdib, Arhgef28, Arhgef38, Arln, Asns, Atg12, Atp13a4, Atp8a1, Atxn1, B3gnt2, Bcl11a,
Boc, C1galt1, C1qtnf12, Ca13, Cables1, Carnmt1, Casd1, Cask, Cass4, Cc2d2a, Ccdc126, Ccdc85a, Ccng1, Cd177, Cd59b, Ces1d, Chid1, Chmp1b2, Chpt1, Clec11a, Clec2i, Clec3a, Clstn3, Clu, Cmah,
Col6a4, Col6a6, Colec12, Cpox, CR974586.6, Csf3r, Scp2, Ctnna1, Cyp2c23, Cyp39a1, Dach1, Dagla, Dgat2, Dio2, Dlc1, Dnajb4, Dpp9, Dtx3l, Efcab14, Efnb1, Elane, Epha7, Erc1, Ets1, Exoc6b,
Fah, Fam169b, Fam20c, Far2, Fbxo30, Fer, Filip1, Fkbp11, FUT10, Gfi1, Gfpt1, Glce, Glis3, Glrp1, Gm10600, Gm12693, Gm13301, Gm13302, Gm15022, GM15662, Gm2011, Gm2163, Gm28438, Gm3883, Gm38999,
GM42419, Gm5859, Gmds, Gspt2, Gstcd, Gstm2, Gstp2, H2-T24, Hdac1, Heph, Herc6, Hif1a, Hnmt, Hsph1, Htra1, Ica1, Ide, Idi1, Idi1-ps1, Ifi27, Ift80, Igf1r, Igf2r, Igip, Il1rap,
Il1rl2, Ints12, Ipo8, Irgm2, Irx3, Itpripl2, Klf9, Laptm4b, Lig3, Lima1, Lman1, Lrp11, Ly6g, Ly75, Man2b2, Maoa, Map1b, Mbnl2, Mfap3l, Mgst1, Mocos, Mogat2, Mpzl1, Mreg, Msantd3,
Mtfp1, Nars1, Nav1, Ncam1, Ncbp2, Nedd4, Neto2, Npepps, Nxpe2, Oas1a, Olr1, Ophn1, Optn, Otogl, Otub2, Otud7b, Palld, Parp12, Pbxip1, Pde8a, Pip5k1b, Pla2g7, Plekha8, Plxna1, Prkaa2,
Pkd2, Prnp, Psd3, Psip1, Ptpdc1, Ptpn12, Pwwp2b, Pmp22, Pxylp1, Rab3gap1, Rarres1, Rasgef1a, Rassf8, Rbm20, Rhoj, Rmi2, Rnf11, Rnf125, Rnf128, Rpe, S100a1, Scarf1, Sdc2, Senp8, Sgms2,
Sh3d19, Shtn1, Slc16a1, Slc22a15, Slc40a1, Slc43a1, Slc44a4, Slc4a5, Slc7a4, Smad1, Smim13, Smim19, Snapin, Snx13, Spart, Spata31f1b, Spata31f1c, Srgn, Ssbp3, Syne2, Tacc2, Tbc1d8b, Tbca, Tbkbp1, Tbrg1,
Tceal8, Tceal9, Thrb, Tmc7, Tmem108, Tmem273, Tmem52b, Tmtc4, Tnfsf13, Tnrc6b, Trf, Trpm3, Tshr, Tslp, Unc80, Usp2, Vcam1, Vps45, Wbp2nl, Wfdc21, Zbtb40, Zbtb8a, Zfp78, Zfp976, Zkscan1
